CPC006 HT29 6H-BRD-K26664453-10.0
Homo sapiens, Enrichr library LINCS L1000 Chem Pert

Set type: genes differentially expressed after treatment with a drug or compound
Resource: https://clue.io/

Up-regulated or higher (44):
- AAK1 (AP2 associated kinase 1)
- ACTL8 (actin like 8)
- ADAP2 (ArfGAP with dual PH domains 2)
- ADH5 (alcohol dehydrogenase 5 (class III), chi polypeptide)
- AIRIM (AFG2 interacting ribosome maturation factor)
- ALDH1L1 (aldehyde dehydrogenase 1 family member L1)
- AP1M2 (adaptor related protein complex 1 subunit mu 2)
- APOE (apolipoprotein E)
- ARID5B (AT-rich interaction domain 5B)
- ATF4 (activating transcription factor 4)
- ATXN2L (ataxin 2 like)
- AVIL (advillin)
- C1QA (complement C1q A chain)
- C1QB (complement C1q B chain)
- CACNG4 (calcium voltage-gated channel auxiliary subunit gamma 4)
- CACNG5 (calcium voltage-gated channel auxiliary subunit gamma 5)
- CAPN6 (calpain 6)
- CCL19 (C-C motif chemokine ligand 19)
- CHKB (choline kinase beta)
- COPZ2 (coat protein complex I subunit zeta 2)
- CREB1 (cAMP responsive element binding protein 1)
- CRHR1 (corticotropin releasing hormone receptor 1)
- CSNK1G1 (casein kinase 1 gamma 1)
- CTBP2 (C-terminal binding protein 2)
- DKK3 (dickkopf Wnt signaling pathway inhibitor 3)
- DNAI2 (dynein axonemal intermediate chain 2)
- EPS8L1 (EPS8 signaling adaptor L1)
- FRMPD1 (FERM and PDZ domain containing 1)
- H3C11 (H3 clustered histone 11)
- HAUS5 (HAUS augmin like complex subunit 5)
- HIRA (histone cell cycle regulator)
- IDUA (alpha-L-iduronidase)
- IGKC (immunoglobulin kappa constant)
- JPT2 (Jupiter microtubule associated homolog 2)
- NFATC3 (nuclear factor of activated T cells 3)
- PLEKHH3 (pleckstrin homology, MyTH4 and FERM domain containing H3)
- PWP1 (PWP1 homolog, endonuclein)
- RAC2 (Rac family small GTPase 2)
- STUM (stum, mechanosensory transduction mediator homolog)
- SYK (spleen associated tyrosine kinase)
- SZRD1 (SUZ RNA binding domain containing 1)
- TCERG1 (transcription elongation regulator 1)
- TSC22D3 (TSC22 domain family member 3)
- VAV3 (vav guanine nucleotide exchange factor 3)

Down-regulated or lower (11):
- AGO2 (argonaute RISC catalytic component 2)
- APRT (adenine phosphoribosyltransferase)
- AURKA (aurora kinase A)
- CLOCK (clock circadian regulator)
- COPZ1 (coat protein complex I subunit zeta 1)
- IFNA2 (interferon alpha 2)
- INF2 (inverted formin 2)
- ING1 (inhibitor of growth family member 1)
- ITCH (itchy E3 ubiquitin protein ligase)
- MAP2K7 (mitogen-activated protein kinase kinase 7)
- OGT (O-linked N-acetylglucosamine (GlcNAc) transferase)
